Organism: Homo sapiens
Source: Harmonizome dataset Tahoe Therapeutics Tahoe 100M Perturbation Atlas
Set type: drug perturbation
Association: gene-drug perturbation associations by differential expression of gene following drug perturbation
Measurement: gene expression by RNA-seq

Increased expression (100):
- VEGFA (vascular endothelial growth factor A)
- NDRG1 (N-myc downstream regulated 1)
- LMO7 (LIM domain 7)
- MDM2 (MDM2 proto-oncogene)
- FAM13A (family with sequence similarity 13 member A)
- DSCAM (DS cell adhesion molecule)
- GOLGA4 (golgin A4)
- ITGA6 (integrin subunit alpha 6)
- FAT1 (FAT atypical cadherin 1)
- EEF2 (eukaryotic translation elongation factor 2)
- GFPT1 (glutamine--fructose-6-phosphate transaminase 1)
- PTEN (phosphatase and tensin homolog)
- RNF145 (ring finger protein 145)
- PABPC1 (poly(A) binding protein cytoplasmic 1)
- MBNL2 (muscleblind like splicing regulator 2)
- MUC6 (mucin 6, oligomeric mucus/gel-forming (gene/pseudogene))
- P4HA1 (prolyl 4-hydroxylase subunit alpha 1)
- ZFAND3 (zinc finger AN1-type containing 3)
- TXNIP (thioredoxin interacting protein)
- ESYT2 (extended synaptotagmin 2)
- ZNF292 (zinc finger protein 292)
- FHIP1A (FHF complex subunit HOOK interacting protein 1A)
- PPP2R2A (protein phosphatase 2 regulatory subunit Balpha)
- RBPJ (recombination signal binding protein for immunoglobulin kappa J region)
- COPA (coat protein complex I subunit alpha)
- MED13L (mediator complex subunit 13L)
- MACF1 (microtubule actin crosslinking factor 1)
- CCNL1 (cyclin L1)
- FBXW7 (F-box and WD repeat domain containing 7)
- CCNY (cyclin Y)
- NBAS (NBAS subunit of NRZ tethering complex)
- UBA6 (ubiquitin like modifier activating enzyme 6)
- GPRC5A (G protein-coupled receptor class C group 5 member A)
- PRAG1 (PEAK1 related, kinase-activating pseudokinase 1)
- SEC31A (SEC31 homolog A, COPII component)
- EPS8 (EGFR pathway substrate 8, signaling adaptor)
- NUP58 (nucleoporin 58)
- ESRP1 (epithelial splicing regulatory protein 1)
- ANKRD11 (ankyrin repeat domain 11)
- CNOT1 (CCR4-NOT transcription complex subunit 1)
- SUCO (SUN domain containing ossification factor)
- ERRFI1 (ERBB receptor feedback inhibitor 1)
- ZFC3H1 (zinc finger C3H1-type containing)
- GBE1 (1,4-alpha-glucan branching enzyme 1)
- EREG (epiregulin)
- TTC3 (tetratricopeptide repeat domain 3)
- TRIM2 (tripartite motif containing 2)
- PCBP2 (poly(rC) binding protein 2)
- PICALM (phosphatidylinositol binding clathrin assembly protein)
- GLS2 (glutaminase 2)
- MON2 (MON2 regulator of endosome-to-Golgi trafficking)
- BTBD9 (BTB domain containing 9)
- MMAB (metabolism of cobalamin associated B)
- SLC7A11 (solute carrier family 7 member 11)
- VMP1 (vacuole membrane protein 1)
- TMF1 (TATA element modulatory factor 1)
- TNFRSF10B (TNF receptor superfamily member 10b)
- MYH9 (myosin heavy chain 9)
- TFG (trafficking from ER to golgi regulator)
- PUM2 (pumilio RNA binding family member 2)
- FNDC3B (fibronectin type III domain containing 3B)
- PSME4 (proteasome activator subunit 4)
- SCFD1 (sec1 family domain containing 1)
- SLC2A1 (solute carrier family 2 member 1)
- LRRC1 (leucine rich repeat containing 1)
- USP53 (ubiquitin specific peptidase 53)
- BIRC6 (baculoviral IAP repeat containing 6)
- CEMIP2 (cell migration inducing hyaluronidase 2)
- KDM6A (lysine demethylase 6A)
- KDM4C (lysine demethylase 4C)
- ARF4 (ARF GTPase 4)
- SEL1L (SEL1L adaptor subunit of SYVN1 ubiquitin ligase)
- ATXN1 (ataxin 1)
- BCLAF1 (BCL2 associated transcription factor 1)
- COG5 (component of oligomeric golgi complex 5)
- PPFIBP1 (PPFIB scaffold protein 1)
- DERA (deoxyribose-phosphate aldolase)
- GPCPD1 (glycerophosphocholine phosphodiesterase 1)
- PIK3C2A (phosphatidylinositol-4-phosphate 3-kinase catalytic subunit type 2 alpha)
- DSPP (dentin sialophosphoprotein)
- ZSWIM6 (zinc finger SWIM-type containing 6)
- RCOR1 (REST corepressor 1)
- KMT2E (lysine methyltransferase 2E (inactive))
- KRT8 (keratin 8)
- KDM4B (lysine demethylase 4B)
- PCCA (propionyl-CoA carboxylase subunit alpha)
- SOS1 (SOS Ras/Rac guanine nucleotide exchange factor 1)
- ADAM17 (ADAM metallopeptidase domain 17)
- ITPRID2 (ITPR interacting domain containing 2)
- RAB6A (RAB6A, member RAS oncogene family)
- DNM2 (dynamin 2)
- AP1G1 (adaptor related protein complex 1 subunit gamma 1)
- HELZ (helicase with zinc finger)
- FOXJ3 (forkhead box J3)
- UBE2D3 (ubiquitin conjugating enzyme E2 D3)
- GSK3B (glycogen synthase kinase 3 beta)
- PPP1CB (protein phosphatase 1 catalytic subunit beta)
- ATP13A3 (ATPase 13A3)
- ITCH (itchy E3 ubiquitin protein ligase)
- HERPUD1 (homocysteine inducible ER protein with ubiquitin like domain 1)

Decreased expression (100):
- PTMA (prothymosin alpha)
- TMSB10 (thymosin beta 10)
- GAPDH (glyceraldehyde-3-phosphate dehydrogenase)
- TPT1 (tumor protein, translationally-controlled 1)
- RPS6 (ribosomal protein S6)
- ATP1B1 (ATPase Na+/K+ transporting subunit beta 1)
- RPS8 (ribosomal protein S8)
- RPL35A (ribosomal protein L35a)
- RPL34 (ribosomal protein L34)
- RPLP1 (ribosomal protein lateral stalk subunit P1)
- HSPA5 (heat shock protein family A (Hsp70) member 5)
- RPS19 (ribosomal protein S19)
- RPL12 (ribosomal protein L12)
- NPSR1 (neuropeptide S receptor 1)
- RPL26 (ribosomal protein L26)
- HSP90AA1 (heat shock protein 90 alpha family class A member 1)
- AHNAK (AHNAK nucleoprotein)
- FTL (ferritin light chain)
- RPS24 (ribosomal protein S24)
- RPLP2 (ribosomal protein lateral stalk subunit P2)
- RPL37A (ribosomal protein L37a)
- RPL23 (ribosomal protein L23)
- S100A6 (S100 calcium binding protein A6)
- RPL36 (ribosomal protein L36)
- RPL19 (ribosomal protein L19)
- ALCAM (activated leukocyte cell adhesion molecule)
- RPS12 (ribosomal protein S12)
- RPS27A (ribosomal protein S27a)
- RPL9 (ribosomal protein L9)
- ONECUT3 (one cut homeobox 3)
- HSPD1 (heat shock protein family D (Hsp60) member 1)
- ACTG1 (actin gamma 1)
- RPL11 (ribosomal protein L11)
- RPS21 (ribosomal protein S21)
- RPS25 (ribosomal protein S25)
- EPCAM (epithelial cell adhesion molecule)
- RPS3 (ribosomal protein S3)
- RPLP0 (ribosomal protein lateral stalk subunit P0)
- S100A9 (S100 calcium binding protein A9)
- RPL31 (ribosomal protein L31)
- RPL5 (ribosomal protein L5)
- RPS17 (ribosomal protein S17)
- RPS23 (ribosomal protein S23)
- RPS27 (ribosomal protein S27)
- NAP1L1 (nucleosome assembly protein 1 like 1)
- RPL18 (ribosomal protein L18)
- SLC12A2 (solute carrier family 12 member 2)
- IER3 (immediate early response 3)
- H1-0 (H1.0 linker histone)
- RPL32 (ribosomal protein L32)
- CD55 (CD55 molecule (Cromer blood group))
- S100P (S100 calcium binding protein P)
- RPS29 (ribosomal protein S29)
- CALM1 (calmodulin 1)
- RPL8 (ribosomal protein L8)
- RPS16 (ribosomal protein S16)
- RPS14 (ribosomal protein S14)
- RPL35 (ribosomal protein L35)
- UQCRB (ubiquinol-cytochrome c reductase binding protein)
- RPL7A (ribosomal protein L7a)
- HMGB1 (high mobility group box 1)
- YWHAB (tyrosine 3-monooxygenase/tryptophan 5-monooxygenase activation protein beta)
- RPS11 (ribosomal protein S11)
- RPL27 (ribosomal protein L27)
- LOC112694756 (uncharaterized LOC112694756)
- RPL36A (ribosomal protein L36a)
- RPL17-C18orf32 (RPL17-C18orf32 readthrough)
- RPS13 (ribosomal protein S13)
- MT2A (metallothionein 2A)
- NALF1 (NALCN channel auxiliary factor 1)
- COX4I1 (cytochrome c oxidase subunit 4I1)
- S100A10 (S100 calcium binding protein A10)
- RPL30 (ribosomal protein L30)
- RACK1 (receptor for activated C kinase 1)
- HNRNPA2B1 (heterogeneous nuclear ribonucleoprotein A2/B1)
- RPL37 (ribosomal protein L37)
- RPL7 (ribosomal protein L7)
- RPL38 (ribosomal protein L38)
- RPL13A (ribosomal protein L13a)
- ISG15 (ISG15 ubiquitin like modifier)
- RPS5 (ribosomal protein S5)
- RPL27A (ribosomal protein L27a)
- EIF5B (eukaryotic translation initiation factor 5B)
- LMNA (lamin A/C)
- SCD (stearoyl-CoA desaturase)
- ARL6IP1 (ARL6 interacting reticulophagy regulator 1)
- GSTP1 (glutathione S-transferase pi 1)
- RPL28 (ribosomal protein L28)
- IMMP2L (inner mitochondrial membrane peptidase subunit 2)
- TFF3 (trefoil factor 3)
- CCND1 (cyclin D1)
- NUCKS1 (nuclear casein kinase and cyclin dependent kinase substrate 1)
- MYL12A (myosin light chain 12A)
- ENO1 (enolase 1)
- HSP90B1 (heat shock protein 90 beta family member 1)
- GNAS (GNAS complex locus)
- MYL12B (myosin light chain 12B)
- KRT18 (keratin 18)
- SOX4 (SRY-box transcription factor 4)
- ZC3HAV1 (zinc finger CCCH-type containing, antiviral 1)

Gene list: Altretamine_LS 180
Altretamine perturbation in LS 180 cell line (Tahoe Therapeutics)
